# Element Evolution Cis-Trans Compensation GSE140574 1

Organism: Mus musculus
Source: Enrichr library RNAseq Automatic GEO Signatures Mouse
Set type: genes differentially expressed between conditions of a GEO RNA-seq study

Up-regulated or higher (250):
Abca1, Abcc4, Abcg1, Acox1, Adh1, Agtrap, AI661453, Angptl2, Anxa5, Anxa7, Apoe, Aqp3, Arhgap9, Ass1, Atp6ap1, Atp6v0b, Atp6v0c, Atp6v0d1, Atp6v1e1, Atp9a, Atxn10, AU018091, B4galnt3, BC004004, Bhlhe40,
Blvrb, CAAA01093181.2, Calcoco1, Capg, Capn2, Cat, Cbr3, Cd151, Cd63, Cdo1, Cds2, Chpf2, Chrna4, Cilp2, Cited2, Cited4, Cldn4, Clic1, Cln6, Clstn1, Cmtm3, Cpa4, Cpne2, Cpsf4l, Cpt1a,
Cripto, Cryab, Csnk2a1-ps3, Csrnp1, Csrp1, Cstb, Ctsa, Ctsd, Ctsw, Cxcl10, Cxxc5, Ddx60, Dkkl1, Dnajb12, Dnase2a, Dtx1, Eomes, Eps8l2, Erbb2, Etv5, Fabp3, Fbxo21, Fermt1, Fos, Foxd3,
Fth1, Ftl1, Furin, Fxyd2, Gaa, Gabarap, Gabarapl1, Gbp7, Gclc, Gclm, Gltp, Gm11839, GM15662, Gm15801, GM20425, Gm20775, Gm8783, Gnptg, Gns, Gpnmb, Gpr27, Gprc5c, Grina, Grn, Gsn,
Gss, Gstp2, Gsr, H2-T7, H6pd, Hexa, Homer3, Icam1, Ifih1, Ifit1, Ift172, Igfals, Il17b, Il4ra, Inhbb, Inhca, Irf2bpl, Irgm1, Irs2, Isg15, Jun, Kcnc4, Kcnj4, Keap1, Kirrel2,
Krt18, Krt8, Lamp1, Laptm5, Lars2, Lasp1, Lgals3bp, Liph, Lmbrd1, Lrrn4cl, Lzts2, Map1a, Map3k9, Mapk4, Mest, Mfhas1, Mfsd1, Mgat5b, Mgmt, Mindy1, Mkrn1, Mpv17, Mt1, Mt3, Psap,
Mvp, Myo1c, Nagk, Noct, Npc2, Nqo1, Oas1b, Oas1c, Oasl1, Oasl2, Orai3, Osgin1, Parm1, Parp12, Parvb, Pdlim7, Pdzd2, Pgrmc1, Phlda2, Pianp, Pierce1, Pip4k2c, Pir, Pla2g7, Plaur,
Plet1, Plin2, Plod1, Plvap, Ppm1h, Ppp1r14d, Prr13, Ptges, Ptgr1, Rapsn, Rbpms2, Rcan1, Renbp, Rhox6, Rhox9, Rnf128, Zfp36, Rpl10a-ps1, Rragd, Rsad2, Rtkn, Rundc3a, S100a1, S100a13, Sack1h,
Scarf1, Scly, Scube3, Sdc3, Sgip1, Sh2d3c, Sh3tc1, Sik3, Slc2a3, Slc38a1, Slc38a6, Slc39a4, Slc43a2, Slc45a4, Slc66a3, Slc67a1, Slc8b1, Smad7, Sorl1, Spint1, Spta1, Sqstm1, Srxn1, Sstr5, Stk11ip,
Sult4a1, Supt7l, Syt13, Tbx3, Tcirg1, Tcp11, Tex19.1, Tinagl1, Tmco4, Tmem179, Trim25, Trim54, Ttyh2, Txnrd1, Uap1l1, Ubb, Ush1c, Vat1, Wdr81, Wdtc1, Wsb2, Wscd2, Ywhag, Zfp784, Sp2

Down-regulated or lower (249):
2610005L07Rik, 2610021A01Rik, 4930503L19Rik, 5730507C01Rik, 6820431F20Rik, Acsl4, Aim2, Akap9, Ankrd10, Ankrd26, Arglu1, Arid4b, Arl14ep, Aspm, Atad2, Atad5, Atp10d, Atrx, Bdp1, Brca2, Brcc3, Brd10, Brip1, Cask, Casp8ap2,
Ccar1, Ccdc18, Ccdc25, Ccdc39, Ccdc88a, Ccp110, Cd2ap, Cebpz, Cenpe, Cenpf, Cep162, Cep290, Cep295, Cep83, CH25-588N10.2, Ckap5, Clock, Cnpy1, Col26a1, Crisp1, Cspp1, Ctdspl2, Cul2, Cwc22, Cyp51,
Ddx46, Dennd4c, Desi2, Dhcr7, Dkc1, Dmtf1, Dnajc21, Dnm1l, Dusp11, Duxbl1, Eif3a, Eif5b, Elavl2, Epb41l5, Esco2, Esf1, Fam76b, Fdft1, Fgd4, Fnbp1l, Fnbp4, Gcc2, Gm10330, Gm10778, Gm12591,
GM13225, Gm13230, Gm14391, Gm14399, Gm15446, Gm17067, Gm2026, Gm20939, Gm21060, Gm21092, Gm21244, Gm2381, Gm3604, Gm5641, Gm6483, Haus6, Hmgcr, Hmgcs1, Hsd17b7, Htatsf1, Idi1, Idi1-ps1, Inhbe, Insig1, Jmjd1c,
Kif15, Kif18a, Kif20b, Kif5b, Kpna3, Krr1, Ktn1, Lratd2, Lrrcc1, Lss, Luc7l3, Mitf, Mki67, Mphosph10, Mphosph8, Msmo1, Mtbp, Mtm1, Myh13, Naa15, Naa16, Nasp, Ncapg2, Nemf, Orc4,
Pals1, Paxbp1, Pck2, Pcsk9, Pds5a, Peg3, Pggt1b, Phf6, Plp1, Pms1, Pnisr, Pnn, Pnpt1, Pola1, Ppid, Ppig, Ppil4, Ppp4r3b, Prpf38b, Prpf39, Prpf40a, Prpf4b, Psat1, Psip1, Ptpn2,
Ptpn4, Lars1, R3hdm1, Rapgef6, Rasgrp1, Rbm25, Rbm26, Rbm27, Rev3l, Rex2, Ro60, Rock1, Rock2, Rps6ka6, Rsf1, Septin7, Shprh, Slc4a7, Slc7a11, Slco4c1, Sltm, Smarca5, Smc1a, Smc3, Smc4,
Smc5, Acat2, Sox11, Srsf11, Ssb, Stard4, Rp2, Taf1, Tcf4, Tdrd12, Terf1, Tex15, Tex9, Thoc2, Tia1, Tm7sf2, Tmed5, Tmem47, Tnfrsf22, Top1, Tpr, Trmt13, Trps1, Ttn, Txlng,
Upf2, Upf3b, Vps13a, Vps37a, Ythdc2, Zbtb35, Zc3h15, Zcchc7, Zdhhc20, Zfc3h1, Zfp1005, Zfp1007, Zfp141, Zfp148, Zfp182, Zfp268, Zfp280c, Zfp317, Zfp322a, Zfp329, Zfp397, Zfp442, Zfp445, Zfp462, Zfp534,
Zfp57, Zfp600, Zfp773, Zfp808, Zfp930, Zfp932, Zfp946, Zfp948, Zfp958, Zfp960, Zfp97, Zfp975, Zfp976, Zfp980, Zfp981, Zfp982, Zfp984, Zfp986, Zfp987, Zfp988, Zfp992, Zkscan3, Zmym5, Zranb2

Study: GSE140574
